GSE89572 1 V 0 COCAINE MOUSE
Mus musculus, Enrichr library RummaGEO DrugPerturbations 2025

Study: GSE89572
Set type: genes differentially expressed after treatment with a drug or compound
Resource: https://rummageo.com/

Up-regulated or higher (7):
Zp2 Rab11fip1 Lrrc58 Ankrd40cl Abat Gabrr1 Pygb
